CPC019 VCAP 24H-BRD-K98426715-10.0
Homo sapiens, Enrichr library LINCS L1000 Chem Pert

Set type: genes differentially expressed after treatment with a drug or compound
Resource: https://clue.io/

Up-regulated or higher (25):
ADGRB1, ARTN, ASMT, BABAM2, BAHD1, BLNK, BLOC1S1, CALM1, CASP10, CDK10, CHKA, CIB2, CPS1, CPS1-IT1, DOK4, ERG, ERG28, GYPA, HADHB, HCG4, NCK2, RPA3, SMARCA4, TBC1D31, TMEM267

Down-regulated or lower (46):
- TCF12 (transcription factor 12)
- PPIA (peptidylprolyl isomerase A)
- SLC27A3 (solute carrier family 27 member 3)
- MVB12B (multivesicular body subunit 12B)
- PHC1 (polyhomeotic homolog 1)
- REEP4 (receptor accessory protein 4)
- CTNNAL1 (catenin alpha like 1)
- L1CAM (L1 cell adhesion molecule)
- PRPF4 (pre-mRNA splicing tri-snRNP complex factor PRPF4)
- PTPRC (protein tyrosine phosphatase receptor type C)
- PDE4DIP (phosphodiesterase 4D interacting protein)
- NOX4 (NADPH oxidase 4)
- KCNK5 (potassium two pore domain channel subfamily K member 5)
- ENDOU (endonuclease, poly(U) specific)
- IL22RA1 (interleukin 22 receptor subunit alpha 1)
- ECPAS (Ecm29 proteasome adaptor and scaffold)
- OGT (O-linked N-acetylglucosamine (GlcNAc) transferase)
- ETS1 (ETS proto-oncogene 1, transcription factor)
- DLEC1 (DLEC1 cilia and flagella associated protein)
- DTX2 (deltex E3 ubiquitin ligase 2)
- B9D2 (B9 domain containing 2)
- LIN7A (lin-7 cell polarity scaffold A)
- NPAS2 (neuronal PAS domain protein 2)
- IPO7 (importin 7)
- EZH2 (enhancer of zeste 2 polycomb repressive complex 2 subunit)
- HMOX1 (heme oxygenase 1)
- IFT74 (intraflagellar transport 74)
- PTMA (prothymosin alpha)
- PHKA1 (phosphorylase kinase regulatory subunit alpha 1)
- COPS7B (COP9 signalosome subunit 7B)
- JUN (Jun proto-oncogene, AP-1 transcription factor subunit)
- LHX1 (LIM homeobox 1)
- BICD2 (BICD cargo adaptor 2)
- BNIP3 (BCL2 interacting protein 3)
- CMAS (cytidine monophosphate N-acetylneuraminic acid synthetase)
- NPEPL1 (aminopeptidase like 1)
- NTRK2 (neurotrophic receptor tyrosine kinase 2)
- NUP88 (nucleoporin 88)
- CALU (calumenin)
- COPS8 (COP9 signalosome subunit 8)
- NENF (neudesin neurotrophic factor)
- IGFALS (insulin like growth factor binding protein acid labile subunit)
- UBR7 (ubiquitin protein ligase E3 component n-recognin 7)
- CCDC30 (coiled-coil domain containing 30)
- MPP3 (MAGUK p55 scaffold protein 3)
- CUL9 (cullin 9)
